BRD-K16444452_-666_HEPG2_6.0_h_10.0_um
Homo sapiens, Harmonizome dataset LINCS L1000 CMAP Signatures of Differentially Expressed Genes for Small Molecules

Set type: small molecule perturbation
Association: gene-small molecule associations by differential expression of gene following small molecule perturbation
Measurement: gene expression by L1000 assay

Increased expression (32):
- RGCC (regulator of cell cycle)
- SFRP1 (secreted frizzled related protein 1)
- RRP8 (ribosomal RNA processing 8)
- ATG3 (autophagy related 3)
- PROM1 (prominin 1)
- GNA15 (G protein subunit alpha 15)
- GLUL (glutamate-ammonia ligase)
- HLA-DQB1 (major histocompatibility complex, class II, DQ beta 1)
- CLIC4 (CLIC family member 4)
- SORBS2 (sorbin and SH3 domain containing 2)
- RAB5C (RAB5C, member RAS oncogene family)
- IGLL1 (immunoglobulin lambda like polypeptide 1)
- GRB14 (growth factor receptor bound protein 14)
- SCGB2A1 (secretoglobin family 2A member 1)
- MAP7 (microtubule associated protein 7)
- CEP15 (centrosomal protein 15)
- IGHD (immunoglobulin heavy constant delta)
- PALLD (palladin, cytoskeletal associated protein)
- KRT81 (keratin 81)
- KYNU (kynureninase)
- EXT1 (exostosin glycosyltransferase 1)
- HLA-DQA1 (major histocompatibility complex, class II, DQ alpha 1)
- CTSZ (cathepsin Z)
- TMEM45A (transmembrane protein 45A)
- 1060P11.3
- CKAP4 (cytoskeleton associated protein 4)
- ITGA4 (integrin subunit alpha 4)
- NARF (nuclear prelamin A recognition factor)
- HYOU1 (hypoxia up-regulated 1)
- NPTX2 (neuronal pentraxin 2)
- PAPSS2 (3'-phosphoadenosine 5'-phosphosulfate synthase 2)
- ARMCX2 (armadillo repeat containing X-linked 2)

Decreased expression (31):
- CDC42 (cell division cycle 42)
- FOLR1 (folate receptor alpha)
- QKI (QKI, KH domain containing RNA binding)
- PLBD1 (phospholipase B domain containing 1)
- FN1 (fibronectin 1)
- XAF1 (XIAP associated factor 1)
- AMFR (autocrine motility factor receptor)
- CCR7 (C-C motif chemokine receptor 7)
- RIPOR2 (RHO family interacting cell polarization regulator 2)
- FERMT2 (FERM domain containing kindlin 2)
- WSB1 (WD repeat and SOCS box containing 1)
- IKZF1 (IKAROS family zinc finger 1)
- IL6ST (interleukin 6 cytokine family signal transducer)
- CCNB1 (cyclin B1)
- EIF5A (eukaryotic translation initiation factor 5A)
- TLR4 (toll like receptor 4)
- HCAR3 (hydroxycarboxylic acid receptor 3)
- ZNF91 (zinc finger protein 91)
- CD36 (CD36 molecule (CD36 blood group))
- IL7R (interleukin 7 receptor)
- TGFBR2 (transforming growth factor beta receptor 2)
- EIF2S3 (eukaryotic translation initiation factor 2 subunit gamma)
- GTF2H2B (general transcription factor IIH subunit 2B (pseudogene))
- ZNF586 (zinc finger protein 586)
- PLS3 (plastin 3)
- FOXO1 (forkhead box O1)
- ZNF587 (zinc finger protein 587)
- NRN1 (neuritin 1)
- AKAP12 (A-kinase anchoring protein 12)
- FBN2 (fibrillin 2)
- EPHA3 (EPH receptor A3)
